CRCGN015_MCF10A.TP53.M_24H:J21
Homo sapiens, Harmonizome dataset Carcinogenome Chemical Perturbation Carcinogenicity Signatures

simazine 11.34 um perturbation at 24 h in MCF10A.TP53.M (Carcinogenome)

Set type: small molecule perturbation
Association: gene-small molecule perturbation associations by differential expression of gene following small molecule perturbation
Measurement: gene expression by L1000 assay

Increased expression (80):
SPAG4, TRIM13, LYN, ADO, CASP2, MAMLD1, RELB, NUCB2, SSR3, EIF2S3, EPN2, PECR, MTA2, THRAP3, LGMN, ABL1, STT3A, NUTF2, CEPT1, RASSF2, BZW2, RNFT2, LPL, GSDME, ZBED4,
PIK3C3, NLGN3, CYP51A1, HNRNPH1, INCENP, ZNF227, TMEM209, UGGT2, GFPT2, BPIFA1, ETV6, NES, ZYX, BTN1A1, TP53, SMIM41, TAF4B, MSMB, CITED1, ZBTB6, TMLHE, ITGAX, IFI6, DPF3, TFAP4,
ZFP91, PTPRE, ZNF260, EHF, GRHL2, GM2A, GTF3C4, SLC36A1, SLC5A6, LIMD1, PRKDC, SPATA6, ZNF365, SRSF6, DCTN4, DNAH3, SLC6A6, HNRNPL, ASAP2, SERPINA3, BTBD1, ZNF286A, PPCS, MDM4, LYSET,
ADPRH, NRBF2, RSPH14, PKIG, PRR3

Decreased expression (44):
- TUBA4A (tubulin alpha 4a)
- PUF60 (poly(U) binding splicing factor 60)
- TXNDC9 (thioredoxin domain containing 9)
- PGAM4 (phosphoglycerate mutase family member 4)
- CDK4 (cyclin dependent kinase 4)
- MAPKAPK3 (MAPK activated protein kinase 3)
- ACAA1 (acetyl-CoA acyltransferase 1)
- TLE1 (TLE family member 1, transcriptional corepressor)
- CREB1 (cAMP responsive element binding protein 1)
- PSMC5 (proteasome 26S subunit, ATPase 5)
- NT5DC2 (5'-nucleotidase domain containing 2)
- GPAA1 (glycosylphosphatidylinositol anchor attachment 1)
- MMS19 (MMS19 cytosolic iron-sulfur assembly component)
- REXO2 (RNA exonuclease 2)
- CORO1A (coronin 1A)
- KIF11 (kinesin family member 11)
- ECSIT (ECSIT signaling integrator)
- COTL1 (coactosin like F-actin binding protein 1)
- MLH1 (mutL homolog 1)
- REV1 (REV1 DNA directed polymerase)
- SCRIB (scribble planar cell polarity protein)
- TENM3 (teneurin transmembrane protein 3)
- TAC1 (tachykinin precursor 1)
- GOLT1A (golgi transport 1A)
- CACNA2D3 (calcium voltage-gated channel auxiliary subunit alpha2delta 3)
- BOP1 (BOP1 ribosomal biogenesis factor)
- CXCL6 (C-X-C motif chemokine ligand 6)
- SLIT2 (slit guidance ligand 2)
- RPS5 (ribosomal protein S5)
- MAP4K4 (mitogen-activated protein kinase kinase kinase kinase 4)
- GSDMD (gasdermin D)
- NADSYN1 (NAD synthetase 1)
- IL11RA (interleukin 11 receptor subunit alpha)
- TNRC6B (trinucleotide repeat containing adaptor 6B)
- LMAN2L (lectin, mannose binding 2 like)
- STK26 (serine/threonine kinase 26)
- TNFRSF1A (TNF receptor superfamily member 1A)
- EIF6 (eukaryotic translation initiation factor 6)
- ETNPPL (ethanolamine-phosphate phospho-lyase)
- UNC50 (unc-50 inner nuclear membrane RNA binding protein)
- PYCR3 (pyrroline-5-carboxylate reductase 3)
- ENY2 (ENY2 transcription and export complex 2 subunit)
- PPRC1 (PPARG related coactivator 1)
- DECR1 (2,4-dienoyl-CoA reductase 1)
